Organism: Homo sapiens
Source: Harmonizome dataset NIBR DRUG-seq U2OS MoA Box Gene Expression Profiles
Set type: drug perturbation
Association: gene-drug perturbation associations by differential expression of gene following drug perturbation
Measurement: gene expression by RNA-seq

Increased expression (13):
- COX7C (cytochrome c oxidase subunit 7C)
- RPS28 (ribosomal protein S28)
- KRT18 (keratin 18)
- KDM5B (lysine demethylase 5B)
- RPS2 (ribosomal protein S2)
- CD163 (CD163 molecule)
- FBXW5 (F-box and WD repeat domain containing 5)
- RPP21 (ribonuclease P subunit p21)
- RPL27A (ribosomal protein L27a)
- RPS18 (ribosomal protein S18)
- OBSCN (obscurin, cytoskeletal calmodulin and titin-interacting RhoGEF)
- SNU13 (small nuclear ribonucleoprotein 13)
- RPS15 (ribosomal protein S15)

Decreased expression (8):
RAB3GAP1, MYCBP2, C1orf56, SRP68, MRPS33, DDIT3, CRMP1, SMG1

Gene set: BB-36-LB57_1uM
Dose=1uM (Novartis)
